Screen: Cell-essential genes in 624-mel
Species: Homo sapiens
Database: BioGRID ORCS
Description: Depletion analysis of Mel624 melanoma cells not exposed to T cells, i.e. no T cells day 7 versus no T cells day 17 cultures (post-transduction with the GeCKOv2 CRISPR library).
Cells: 624-mel (Melanoma Cell Line)
Setup: Timecourse, 10 Days
Phenotype: cell proliferation
Library: GECKO v2 (CRISPRn, knockout, Cas9)
Format: Pool, negative selection
Genes scored: 883
Analysis: RIGER
Hit criterion: Score.2 (FDR) < 0.1
Study: Patel SJ (2017), PMID 28783722

Hits (508):
MIR1273H ATP6V0C 100302165 MAD2L1 100616145 RPS27 ANAPC4 RPL23A MIR3929 INO80C RPL6 POLR2I RPL13 CCDC28A-AS1 MIR8078 VPS25 RBM14-RBM4 RPL36 MIR8086 RPL8 100616427 RPS23 U2AF1 MIR663B RPL34
RPL23 ZNF573 100616217 RPL37A EIF1AX FAM86B1 NBPF11 693151 FDX2 RPL7 CCNA2 RACK1 GAPDH RPL21 NBPF9 PHF5A POLR3H RNPS1 PSMG4 RPL9 ERH SNRPD1 POLE2 RPL10A QARS1
LONP1 HAUS7 LARS1 H2AC13 PRPF19 FARSB EIF6 CPSF4 POP5 MIR4512 102464835 GMPPB RPL13A MIR3135B NFYB RPL10 NCBP1 RPL18A PUF60 MIR4448 PSMB5 PSMD14 ANAPC5 MIR619 SF3B4
EXOSC2 BUD31 RPS10 SS18L2 RPL30 PTMA KIF23 RPL35A NUP93 DUX4L8 POLR2L TOP2A NDOR1 RPL3 NPM1 SMG1 H2AC14 TRAPPC11 PCNA BIRC5 HCFC1 TMEM230 WDR74 FNTB SRSF2
RPS26 AGAP6 SPOUT1 RPS4X GPN3 ELP5 TBCA RPS11 SNRPF RPS18 PHB2 TOMM20 RPL32 MIR1267 SPC24 KAT5 VCP MED30 SRP54 NUDT21 CDC23 TONSL MIR6859-2 SPDYE5 100500815
RPA3 MZT1 PTPMT1 DUT SFPQ YARS1 ARL2 100422970 EIF5 FAM50A THOC3 TRAPPC1 PRELID1 SCD MCM2 WDR70 YY1 UBA2 RPP21 CRCP AK6 PLK1 URB1 RAN SART3
MIR558 SOX10 NELFCD NXT1 HAUS3 SNRPD3 ATL2 DHX38 RAD21 MIR483 DPAGT1 GEMIN5 DAD1 AARS1 100616298 IMP4 POLR2C CENPW MIR4516 SLC7A6OS MED14 HMGN2 MIR1299 TRAPPC4 IARS1
DDX56 NSL1 EIF5AL1 HYOU1 RPL19 MIR1304 PSMB4 102465752 NMT1 CDC20 RPL24 ALG11 NAPB NCAPG DDX49 SNRPG MIR622 DARS1 ANAPC2 LSM11 TSEN54 PRPF40A TRAIP RBMX NAA30
C19orf25 PSMB7 SMC6 PRPF4 SRP9 TP53RK SUPT6H GARS1 WASHC1 HEATR1 ELP3 RPS19 HAUS8 ABT1 HINFP SPDYE3 FNTA CDCA8 SNRPD2 SF3B1 EIF3E EXOSC6 FARSA ZPR1 DYNC1I2
CCT4 NIFK INTS6 RRM2 RSL24D1 RPS20 RPS13 RRP9 POLR3A ASH2L CENPN KPNB1 NSF KCNRG RPS8 TXNL4A TCP1 PRMT5 MYC RMP64 CENATAC UBL5 CENPH TIMM13 CDC45
FBL RNF20 CDIPT HSPA5 RBM42 CFAP298 POLR2D RPS16 RPS15A PGD RPL12 PSMB3 NRF1 UFD1 UPP2 POLR2E PSMC6 RUVBL1 NIP7 PPP2CA METTL14 PHAX NFYC TUBGCP6 EIF2S3
HSPE1 GINS3 SARS1 DDX20 HNRNPU RBM17 PPP1R2 RPS28 UBR4 RPL4 SMN2 HSPE1-MOB4 PPP1CB RANGAP1 SRSF3 GOLGA6L4 XRCC6 TSR1 GINS1 ELP6 COPB2 PMPCA EIF2B2 MIR5689 RPL38
REXO1L1P 100616177 ATP6V1G1 GCN1 POLR2K RPLP0 DHX15 EXOSC7 MIR4472-2 MYBL2 CENPI PPP1R10 PSMA3 NAPG ACTG1 CDK9 TSG101 DCTN5 TBP RPS24 RPS12 PPP1R8 SRP14 RRM1 NHLRC2
NOP58 EEF2 LRR1 RPS9 TUBE1 LARP1 IDI1 PELO CIAO2B HNRNPC PSMA6 SF1 PRPF38B LSM2 UBA1 ALG2 ARMC7 MRTO4 TINF2 EIF2B5 UPF1 PES1 POLR1F H2BC6 SYMPK
EIF2B1 TCEANC DTYMK RMP24 RPA2 PPIL2 ZCCHC9 LTO1 SCFD1 HAUS1 MMS22L PSMB1 DDX41 TUT1 PSMB2 RCC1 NSA2 EEF1G TRMT5 RBM8A PDCD2 PSMC4 PSMG3 DDX51 IARS2
UBA52 ZRSR2 RPL41 WDR55 SMC1A SRSF1 NAA25 GPN2 CPSF3 SEC61A1 SMU1 NKAP PSMD12 RPS3A RBX1 PSMA7 RAE1 ELP4 MIR4769 CHMP6 ATP6V1H ATP2A2 RPL14 ESPL1 RBMX2
TRAPPC8 MIR548AB PSMC3 TOMM40 NRBP1 ZNF721 NLE1 SRSF10 GRPEL1 RFK DBR1 ARFRP1 MRPL4 RFC5 PWP2 PSMA5 MIR636 ISCU RPS10-NUDT3 VPS28 BOP1 KTI12 ELOB KCMF1 MCM5
DDX18 SOD1 SDHA SUMO2 WDHD1 CHEK1 BRD4 RABGGTA H3-3A MIR6719 ARCN1 SDHD MIR3180-4 CCT8 PRELID3B UBE2I NUMA1 INCENP MIR6507 PFDN2 UTP15 ZNHIT2 LIPT1 EXOSC8 SNRPC
NUTF2 WDR75 SNRNP70 EXOSC3 INTS3 FDPS SF3B5 MAK16 ETF1 CAPZB FAM86C1P POLR3K SAE1 RPL35 TAF1 UTP14A RPS5 RFC4 CCNK CCND1 GTF2B TICRR WAC PCBP1 ATP5F1D
MAU2 SRPRA EIF3B NOP16 EEF1A1 NEDD8 ISG20L2 ALG14 SGF29 HARS1 C19orf53 NAA50 ECD LETM1 SF3A3 RBBP4 RNF113A ACTL6A DIS3 PDRG1 SNRPE POLR3E GTPBP4 NOB1 MIS18A
TBC1D3F PRMT1 UTP18 TUBGCP4 NAA20 LSM3 GINS4 DMAP1
